STOCK1N-35874-6583
Homo sapiens, Harmonizome dataset CMAP Signatures of Differentially Expressed Genes for Small Molecules

Set type: small molecule perturbation
Association: gene-small molecule associations by differential expression of gene following small molecule perturbation
Measurement: gene expression by microarray

Increased expression (100):
- STIP1 (stress induced phosphoprotein 1)
- CYP27B1 (cytochrome P450 family 27 subfamily B member 1)
- ATP6V1A (ATPase H+ transporting V1 subunit A)
- CASP1 (caspase 1)
- ENO1 (enolase 1)
- MCM4 (minichromosome maintenance complex component 4)
- PPP3R1 (protein phosphatase 3 regulatory subunit B, alpha)
- P2RX4 (purinergic receptor P2X 4)
- COMMD10 (COMM domain containing 10)
- U2AF2 (U2 small nuclear RNA auxiliary factor 2)
- EP300 (EP300 lysine acetyltransferase)
- TMED2 (transmembrane p24 trafficking protein 2)
- BAX (BCL2 associated X, apoptosis regulator)
- POLR3C (RNA polymerase III subunit C)
- AP1S1 (adaptor related protein complex 1 subunit sigma 1)
- LIN7B (lin-7 cell polarity scaffold B)
- WWC2 (WW and C2 domain containing 2)
- LRRFIP1 (LRR binding FLII interacting protein 1)
- DLK2 (delta like non-canonical Notch ligand 2)
- NFYA (nuclear transcription factor Y subunit alpha)
- UBE4B (ubiquitination factor E4B)
- HSPA8 (heat shock protein family A (Hsp70) member 8)
- FHL1 (four and a half LIM domains 1)
- IGFBP3 (insulin like growth factor binding protein 3)
- PRKCH (protein kinase C eta)
- MAP2K2 (mitogen-activated protein kinase kinase 2)
- MBTPS1 (membrane bound transcription factor peptidase, site 1)
- PRKAA2 (protein kinase AMP-activated catalytic subunit alpha 2)
- CRK (CRK proto-oncogene, adaptor protein)
- SLC39A7 (solute carrier family 39 member 7)
- DNAJB4 (DnaJ heat shock protein family (Hsp40) member B4)
- DCN (decorin)
- BRF2 (BRF2 general transcription factor IIIB subunit)
- NR3C1 (nuclear receptor subfamily 3 group C member 1)
- WDR48 (WD repeat domain 48)
- SPATS2L (spermatogenesis associated serine rich 2 like)
- NCK1 (NCK adaptor protein 1)
- ZNF254 (zinc finger protein 254)
- BTBD7 (BTB domain containing 7)
- CLN3 (CLN3 lysosomal/endosomal transmembrane protein, battenin)
- PLCD1 (phospholipase C delta 1)
- TRADD (TNFRSF1A associated via death domain)
- ST6GAL1 (ST6 beta-galactoside alpha-2,6-sialyltransferase 1)
- MAFF (MAF bZIP transcription factor F)
- ARFIP1 (ARF interacting protein 1)
- ZFP36 (ZFP36 zinc finger CCCH-type)
- SCYL2 (SCY1 like pseudokinase 2)
- WWOX (WW domain containing oxidoreductase)
- HSP90AB1 (heat shock protein 90 alpha family class B member 1)
- MET (MET proto-oncogene, receptor tyrosine kinase)
- XYLT2 (xylosyltransferase 2)
- MAPK1 (mitogen-activated protein kinase 1)
- PLD3 (phospholipase D family member 3)
- MDC1 (mediator of DNA damage checkpoint 1)
- CASK (calcium/calmodulin dependent serine protein kinase)
- SMG1 (SMG1 nonsense mediated mRNA decay associated PI3K related kinase)
- RMND1 (required for meiotic nuclear division 1 homolog)
- DNAJB1 (DnaJ heat shock protein family (Hsp40) member B1)
- GTSE1 (G2 and S-phase expressed 1)
- SRC (SRC proto-oncogene, non-receptor tyrosine kinase)
- SLC41A3 (solute carrier family 41 member 3)
- CHAF1A (chromatin assembly factor 1 subunit A)
- NBL1 (NBL1, DAN family BMP antagonist)
- NR1D2 (nuclear receptor subfamily 1 group D member 2)
- GART (phosphoribosylglycinamide formyltransferase, phosphoribosylglycinamide synthetase, phosphoribosylaminoimidazole synthetase)
- SIK3 (SIK family kinase 3)
- DNAJC7 (DnaJ heat shock protein family (Hsp40) member C7)
- NFATC3 (nuclear factor of activated T cells 3)
- ERG28 (ergosterol biosynthesis 28 homolog)
- GIT2 (GIT ArfGAP 2)
- ABCA7 (ATP binding cassette subfamily A member 7)
- MOB3B (MOB kinase activator 3B)
- ALDH3B1 (aldehyde dehydrogenase 3 family member B1)
- PTBP1 (polypyrimidine tract binding protein 1)
- ZC3H7B (zinc finger CCCH-type containing 7B)
- SIRT6 (sirtuin 6)
- GULP1 (GULP PTB domain containing engulfment adaptor 1)
- HDGFL3 (HDGF like 3)
- PHF2 (PHD finger protein 2)
- MAPK1IP1L (mitogen-activated protein kinase 1 interacting protein 1 like)
- PEX6 (peroxisomal biogenesis factor 6)
- DLG5 (discs large MAGUK scaffold protein 5)
- GLUL (glutamate-ammonia ligase)
- RAB3B (RAB3B, member RAS oncogene family)
- ASPH (aspartate beta-hydroxylase)
- OSGEPL1 (O-sialoglycoprotein endopeptidase like 1)
- KDM4A (lysine demethylase 4A)
- DCAF11 (DDB1 and CUL4 associated factor 11)
- SSX2IP (SSX family member 2 interacting protein)
- EXOC7 (exocyst complex component 7)
- NUDT13 (nudix hydrolase 13)
- GLE1 (GLE1 RNA export mediator)
- PDE4DIP (phosphodiesterase 4D interacting protein)
- C6orf62 (chromosome 6 open reading frame 62)
- CATSPERZ (catsper channel auxiliary subunit zeta)
- INPP5K (inositol polyphosphate-5-phosphatase K)
- POLG (DNA polymerase gamma, catalytic subunit)
- CXCL3 (C-X-C motif chemokine ligand 3)
- LDLR (low density lipoprotein receptor)
- EIF2S3 (eukaryotic translation initiation factor 2 subunit gamma)

Decreased expression (93):
- H2AC14 (H2A clustered histone 14)
- PLAC1 (placenta associated 1)
- UNC13A (unc-13 homolog A)
- ENC1 (ectodermal-neural cortex 1)
- ARSJ (arylsulfatase family member J)
- ANXA10 (annexin A10)
- ARHGAP24 (Rho GTPase activating protein 24)
- HOXC5 (homeobox C5)
- CNTN1 (contactin 1)
- PDK1 (pyruvate dehydrogenase kinase 1)
- FIG4 (FIG4 phosphoinositide 5-phosphatase)
- EEF2KMT (eukaryotic elongation factor 2 lysine methyltransferase)
- TNFSF13 (TNF superfamily member 13)
- GNG4 (G protein subunit gamma 4)
- TOP6BL (TOP6B like initiator of meiotic double strand breaks)
- TOPORS (TOP1 binding arginine/serine rich protein, E3 ubiquitin ligase)
- PALMD (palmdelphin)
- SLC67A1 (solute carrier family 67 member 1)
- OPRPN (opiorphin prepropeptide)
- B3GNT3 (UDP-GlcNAc:betaGal beta-1,3-N-acetylglucosaminyltransferase 3)
- PLCH2 (phospholipase C eta 2)
- PRICKLE3 (prickle planar cell polarity protein 3)
- KLHL3 (kelch like family member 3)
- APH1B (aph-1B gamma-secretase subunit)
- ADGRB2 (adhesion G protein-coupled receptor B2)
- SNAI2 (snail family transcriptional repressor 2)
- RAP1GAP2 (RAP1 GTPase activating protein 2)
- TMEM184C (transmembrane protein 184C)
- SYNE3 (spectrin repeat containing nuclear envelope family member 3)
- CDK18 (cyclin dependent kinase 18)
- GTF3C5 (general transcription factor IIIC subunit 5)
- IFIT2 (interferon induced protein with tetratricopeptide repeats 2)
- KBTBD4 (kelch repeat and BTB domain containing 4)
- MANBA (mannosidase beta)
- TTN (titin)
- PRSS16 (serine protease 16)
- ASTE1 (asteroid structure-specific endonuclease 1)
- DENND2D (DENN domain containing 2D)
- RNPEPL1 (arginyl aminopeptidase like 1)
- ANKRD2 (ankyrin repeat domain 2)
- SPAG16 (sperm associated antigen 16)
- SEMA4D (semaphorin 4D)
- ADAMTS3 (ADAM metallopeptidase with thrombospondin type 1 motif 3)
- ONECUT2 (one cut homeobox 2)
- LMCD1 (LIM and cysteine rich domains 1)
- ACOX2 (acyl-CoA oxidase 2)
- PDE12 (phosphodiesterase 12)
- SLC68A1 (solute carrier family 68 member 1)
- APLP1 (amyloid beta precursor like protein 1)
- SLC31A2 (solute carrier family 31 member 2)
- ALPK1 (alpha kinase 1)
- PEX26 (peroxisomal biogenesis factor 26)
- TRMT1L (tRNA methyltransferase 1L)
- PLCB3 (phospholipase C beta 3)
- AMDHD2 (amidohydrolase domain containing 2)
- CCZ1B (CCZ1B vacuolar protein trafficking and biogenesis associated)
- TUBA3C (tubulin alpha 3c)
- GREB1L (GREB1 like retinoic acid receptor coactivator)
- DDX6 (DEAD-box helicase 6)
- CHRNA5 (cholinergic receptor nicotinic alpha 5 subunit)
- GPRIN2 (G protein regulated inducer of neurite outgrowth 2)
- FLRT3 (fibronectin leucine rich transmembrane protein 3)
- CDKN2D (cyclin dependent kinase inhibitor 2D)
- ZBTB3 (zinc finger and BTB domain containing 3)
- FBXL6 (F-box and leucine rich repeat protein 6)
- ZNF165 (zinc finger protein 165)
- ZNF358 (zinc finger protein 358)
- GHR (growth hormone receptor)
- MAPK12 (mitogen-activated protein kinase 12)
- TMEM131L (transmembrane 131 like)
- C3 (complement C3)
- ZNF205 (zinc finger protein 205)
- FAT4 (FAT atypical cadherin 4)
- NDP (norrin cystine knot growth factor NDP)
- MSANTD2 (Myb/SANT DNA binding domain containing 2)
- CAPN5 (calpain 5)
- SMUG1 (single-strand-selective monofunctional uracil-DNA glycosylase 1)
- ACTR3B (actin related protein 3B)
- SIGLEC15 (sialic acid binding Ig like lectin 15)
- IDI2-AS1 (IDI2 antisense RNA 1)
- SYT17 (synaptotagmin 17)
- TRAPPC14 (trafficking protein particle complex subunit 14)
- WASF1 (WASP family member 1)
- ANXA2P3 (annexin A2 pseudogene 3)
- WDR91 (WD repeat domain 91)
- ARMCX2 (armadillo repeat containing X-linked 2)
- MRPL52 (mitochondrial ribosomal protein L52)
- WARS2 (tryptophanyl tRNA synthetase 2, mitochondrial)
- FHOD3 (formin homology 2 domain containing 3)
- SLC4A3 (solute carrier family 4 member 3)
- MBD5 (methyl-CpG binding domain protein 5)
- RIN1 (Ras and Rab interactor 1)
- SH3TC2 (SH3 domain and tetratricopeptide repeats 2)
